Organism: Homo sapiens
Source: Enrichr library LINCS L1000 Chem Pert
Set type: genes differentially expressed after treatment with a drug or compound
Resource: https://clue.io/

Up-regulated or higher (57):
ITGB5, BMP7, IQCH, IL13RA1, IFNA2, HFE, ZNF787, ATRAID, COPZ1, PPID, FAM50A, CEP57, ZNF783, PPP1R7, HCG4B, ACAA2, ZNHIT3, ZFAND5, CD40, CELF2, ZNHIT2, SH3BP5, ECEL1, ZSCAN12, CACNA2D2,
NUP93, CCHCR1, OLFML2B, DENND2D, FPGS, ATP2A3, ZNF79, ANGEL2, DOCK1, AIMP2, CDK10, LINC00588, PLSCR3, FCGR2C, GPR153, B4GALT1, CD320, ZYX, ZZEF1, PLEKHM1, NPC1, ZNF83, GYG2, BCL6, MYLK,
CCNB1, ZSCAN16, IGHM, RC3H2, ARF3, ZNHIT6, CPSF6

Down-regulated or lower (105):
- ABCG1 (ATP binding cassette subfamily G member 1)
- ACO2 (aconitase 2)
- ACOX1 (acyl-CoA oxidase 1)
- ADCY9 (adenylate cyclase 9)
- AKR1C1 (aldo-keto reductase family 1 member C1)
- ALDH9A1 (aldehyde dehydrogenase 9 family member A1)
- ALDOA (aldolase, fructose-bisphosphate A)
- ANK1 (ankyrin 1)
- ANKRD12 (ankyrin repeat domain 12)
- APC2 (APC regulator of Wnt signaling pathway 2)
- APMAP (adipocyte plasma membrane associated protein)
- ART3 (ADP-ribosyltransferase 3 (inactive))
- ASCL1 (achaete-scute family bHLH transcription factor 1)
- ASPH (aspartate beta-hydroxylase)
- AURKA (aurora kinase A)
- B3GALT1 (beta-1,3-galactosyltransferase 1)
- BBLN (bublin coiled coil protein)
- BCKDK (branched chain keto acid dehydrogenase kinase)
- BCL10 (BCL10 immune signaling adaptor)
- BMAL1 (basic helix-loop-helix ARNT like 1)
- BNC2 (basonuclin zinc finger protein 2)
- C12orf43 (chromosome 12 open reading frame 43)
- C14orf93 (chromosome 14 open reading frame 93)
- CAD (carbamoyl-phosphate synthetase 2, aspartate transcarbamylase, and dihydroorotase)
- CALM1 (calmodulin 1)
- CAPRIN1 (cell cycle associated protein 1)
- CASKIN2 (CASK interacting protein 2)
- CCDC144A (coiled-coil domain containing 144A)
- CCL18 (C-C motif chemokine ligand 18)
- CCL5 (C-C motif chemokine ligand 5)
- CD3E (CD3 epsilon subunit of T-cell receptor complex)
- CD47 (CD47 molecule)
- CD81 (CD81 molecule)
- CDC14B (cell division cycle 14B)
- CDK16 (cyclin dependent kinase 16)
- CDT1 (chromatin licensing and DNA replication factor 1)
- CDX1 (caudal type homeobox 1)
- CLEC1B (C-type lectin domain family 1 member B)
- CLINT1 (clathrin interactor 1)
- CLN3 (CLN3 lysosomal/endosomal transmembrane protein, battenin)
- CMAS (cytidine monophosphate N-acetylneuraminic acid synthetase)
- COLGALT2 (collagen beta(1-O)galactosyltransferase 2)
- COMT (catechol-O-methyltransferase)
- CRB1 (crumbs cell polarity complex component 1)
- DHX9 (DExH-box helicase 9)
- DRD1 (dopamine receptor D1)
- EHMT1 (euchromatic histone lysine methyltransferase 1)
- ELAVL4 (ELAV like RNA binding protein 4)
- EMX1 (empty spiracles homeobox 1)
- ENPP1 (ectonucleotide pyrophosphatase/phosphodiesterase 1)
- EP300 (EP300 lysine acetyltransferase)
- EPS8 (EGFR pathway substrate 8, signaling adaptor)
- ERAL1 (Era like 12S mitochondrial rRNA chaperone 1)
- ERAP1 (endoplasmic reticulum aminopeptidase 1)
- ERGIC3 (ERGIC and golgi 3)
- ETF1 (eukaryotic translation termination factor 1)
- FAM131B (family with sequence similarity 131 member B)
- FERMT2 (FERM domain containing kindlin 2)
- FLAD1 (flavin adenine dinucleotide synthetase 1)
- FLJ42627 (uncharacterized LOC645644)
- GAPDH (glyceraldehyde-3-phosphate dehydrogenase)
- GAR1 (GAR1 ribonucleoprotein)
- GID8 (GID complex subunit 8 homolog)
- GOLGA2 (golgin A2)
- H2BC8 (H2B clustered histone 8)
- HFE (homeostatic iron regulator)
- HLA-DRA (major histocompatibility complex, class II, DR alpha)
- HNRNPH3 (heterogeneous nuclear ribonucleoprotein H3)
- IGFBP1 (insulin like growth factor binding protein 1)
- IQGAP1 (IQ motif containing GTPase activating protein 1)
- ITGB3 (integrin subunit beta 3)
- ITGB8 (integrin subunit beta 8)
- JMJD7 (jumonji domain containing 7)
- KIF18B (kinesin family member 18B)
- KLK13 (kallikrein related peptidase 13)
- LSR (lipolysis stimulated lipoprotein receptor)
- MELK (maternal embryonic leucine zipper kinase)
- MFNG (MFNG O-fucosylpeptide 3-beta-N-acetylglucosaminyltransferase)
- MISP (mitotic spindle positioning)
- MSH6 (mutS homolog 6)
- NPBWR2 (neuropeptides B and W receptor 2)
- NR3C1 (nuclear receptor subfamily 3 group C member 1)
- NRG1 (neuregulin 1)
- NTRK2 (neurotrophic receptor tyrosine kinase 2)
- PGGHG (protein-glucosylgalactosylhydroxylysine glucosidase)
- PLS1 (plastin 1)
- PLSCR1 (phospholipid scramblase 1)
- PROS1 (protein S)
- PTPRC (protein tyrosine phosphatase receptor type C)
- RAB11B (RAB11B, member RAS oncogene family)
- RFC2 (replication factor C subunit 2)
- TCP11L1 (t-complex 11 like 1)
- TIMELESS (timeless circadian regulator)
- TM9SF3 (transmembrane 9 superfamily member 3)
- TMEM109 (transmembrane protein 109)
- TMEM230 (transmembrane protein 230)
- TP53BP2 (tumor protein p53 binding protein 2)
- TRAM2 (translocation associated membrane protein 2)
- USP14 (ubiquitin specific peptidase 14)
- ZDHHC6 (zDHHC palmitoyltransferase 6)
- ZNF132 (zinc finger protein 132)
- ZWILCH (zwilch kinetochore protein)
- ZWINT (ZW10 interacting kinetochore protein)
- ZXDB (zinc finger X-linked duplicated B)
- ZXDC (ZXD family zinc finger C)

Gene set: CPC015 A549 24H-oxibendazole-10.0
